Organism: Homo sapiens
Source: Enrichr library RNAseq Automatic GEO Signatures Human
Set type: genes differentially expressed between conditions of a GEO RNA-seq study

Up-regulated or higher (250):
XRN2 SRSF1 FBXO9 ACP3 AK2 CCDC39 SRSF2 MRPL50 SFPQ MYLK4 KDM1A DDX18 TTC14 ACP1 GSTCD TRIM44 NEURL2 FAM156A DNAJC11 EEF1B2P6 RP11-488L18.4 RRM1 SNRPD2 MTATP6P2 CDC5L
LCMT2 TAGLN2 SLC39A6 FARSB DUT ANKRD36 XRCC6P2 RP3-342P20.2 TOP2A UTP14A SRSF10 AC113404.1 HEG1 AC004453.8 EPB41L2 CMSS1 RBM3 PRKDC PHF20L1 GALNT2 TFAM LTV1 ERLIN1 PSMD6 PPIH
SMC3 AC000078.5 FRAT1 MRPL16 LAS1L SREK1 LSM3 AQR EFNB2 IL17RC ZRANB2 YAE1 TTC13 EXOSC10 ARHGEF10 FBXO25 HNRNPDL PHOSPHO2 PRMT7 PLCXD1 ERCC3 MT-ATP8 MED30 GLCE LANCL1
ALDH18A1 FSAF1 PNN DZIP1L SNRPEP2 MICOS10-NBL1 ARGLU1 RPSAP54 RAD18 RTL6 KCTD3 SRSF7 ZNF670 VDAC1P8 AC007318.5 ZNF530 CCDC7 GIPC3 RP11-204C16.4 FRG1 NOP58 CWF19L1 ANGEL2 PSME3IP1 ABHD14A-ACY1
PIK3C3 CSTF2T GANAB ZNF551 THOC1 NIF3L1 TSNAX-DISC1 LAMB1 DSCC1 SRSF11 ZNF124 ZBED5 PPA1 RP11-10G12.1 TIMM21 MASP2 ZNF776 XPNPEP1 FAM111A RPL5P29 HSPA14 PUS7L EXOSC9 BTN2A3P SPMIP6
ABCE1 GUSBP9 RP4-635E18.9 PMP22 YTHDC2 ANXA1 GUSBP1 RP3-486I3.4 SKIDA1 WLS EMP2 EGR1 TUBGCP3 DEGS1 ZNF37BP RPS2P7 THAP9 RP1-228P16.1 CTNNBL1 MTCO1P12 RP11-38C17.1 USP48 NEDD8-MDP1 RANBP3L CCNC
WDR75 NBN TMCO1 RP11-155G14.5 ACTG1P20 RP4-613B23.5 EEF1AKMT2 ELAC2 UFL1 NUP160 RP11-140L24.4 CRYBG3 SPDL1 IDH2 MANEA ZNF684 DHRS7B HERC2P9 MRPL15 ZNF200 DCTN3 CTA-313A17.3 RPL24P4 CHEK2 HMGN1
THRAP3 RFXAP EXOG NCSTN MIS18A PAX6 AC111200.2 PDSS1 CCDC150 IK TUBB1 RP3-468K18.6 RAB34 PCMTD2 ZNF596 LINS1 IFNAR2 TOPBP1 BLOC1S5-TXNDC5 MCUB MTCP1 NFATC2 SRSF6 SSRP1 TRIB1
DFFBP1 PRDX6 DHRS3 RP11-730A19.5 SF3A3 LILRA5 TMEM18 DIDO1 ENO1P1 GABPA CCDC14 FMC1-LUC7L2 ALDH9A1 SNRPD3 CCNL1 MT-CO3 NIPSNAP3A SF3B1 IFI16 PRSS8 LCP1 PITPNB H3P16 EXOSC2 FIGNL1
VPS13B RBM45 ATR ZHX3 PMS2P10 FH MYSM1 FAR1 GPALPP1 NAE1 ECE1 ZMYM1 ERV3-1 ZNF84 NUP107 AC093616.4 RANBP1 CD99 VCL CFAP119 RCAN1 ZC3H13 DNMT3B NCAPH2 DOCK7

Down-regulated or lower (250):
ABCA12, ABHD6, AC007192.4, AC010970.2, AC110299.5, AC138969.4, ACADVL, AFF1, AMN, ANGPTL7, ANKRD13B, ANXA9, ARVCF, ATP6V0C, ATP6V0D2, ATXN2, ATXN2L, BAIAP3, BAX, BBC3, BEX3, BTG1, BTRC, CADM2, CALHM1,
CAPN8, CBARP, CDC42BPG, CDK5R1, CDKN1A, CDRT4, CEP120, CFD, CH17-5A7.1, CHD5, CHST6, CIC, CLDN3, CNNM4, COL22A1, COX6B2, CPB1, CPVL, CREBL2, CRIP3, CRIPAK, CTD-2105E13.6, CTD-2550O8.5, CYFIP2, DBP,
DCP1B, DENND2D, DNAH10OS, DUSP3, DUSP8, DYNLT4, E2F7, ECH1, EDN2, ENTHD1, EVA1C, EVX1, FAM149A, FAM171B, FAM220CP, FAM222B, FBLL1, FBRSL1, FBXW5, FDXR, FIP1L1, FOXA3, FOXI3, FOXL2, FXYD2,
FZD4, GAB2, GAN, GAS2L1P2, GDF15, GDPD1, GLS2, GMIP, GPR137B, GPR158, GPRIN3, GRIN2C, GSTA4, GZMB, HABP4, HAGH, HBE1, HOXA13, HRK, HSD11B1L, IDUA, IGSF8, INO80D, INPP5J, IPO13,
IRF5, ISL2, JPH4, KANK3, KCNQ4, KDM6B, KIAA0513, KIF3C, KLF11, KRTAP5-1, KRTAP5-10, LARGE2, LCAT, LGALS3BP, LGALS7B, LGR6, LPAR2, LRATD1, LRCOL1, MAMDC4, MAP7D2, MARCHF2, MAST3, MAT1A, MBD6,
MDM2, MEF2B, MEGF11, METTL8, MFHAS1, MITF, MTNR1B, MYADML2, MYO15B, MYPOP, MZF1, NAB2, NACAD, NECTIN4, NEURL3, NPB, NPIPA7, NPIPB4, NPIPB5, NTPCR, OBSCN, OR7E28P, P2RX4, PAPPA2, PCYT2,
PDE4A, PDE4D, PDP2, PECR, PHPT1, PIK3R2, PIP4K2C, PIP4P1, PLA1A, PLEKHM1, PLIN4, PLK3, PLPPR3, PPARD, PPM1D, PRDM7, PRMT2, PRTN3, PSPH, PTCHD4, PTH2R, RAB3A, RAB40A, RABGGTA, RAPGEF1,
RASAL1, RASL11A, RBM24, RFNG, RFX7, RGS7BP, RIMBP2, RMND5A, RNF19B, RP11-1212A22.4, RP11-192M23.1, RP11-342M1.7, RP11-382B18.6, RP11-466H18.1, RP11-51F16.8, RP4-730K3.3, RPL23AP7, RPL23AP97, RPS5P2, RRM2B, RTN4R, SCN1A, SCN4A, SEMA3D, SERTAD2,
SESN1, SLC25A4, SLC26A1, SLC30A1, SLC40A1, SLC4A10, SLC52A1, SLC6A10P, SMIM29, SNAI3, SNX30, SPATA12, STK40, STOX2, STXBP1, SULT1C2, SYT14P1, TANGO2, TBC1D29P, TBC1D9, TCP11L2, TFEC, TFF2, TGM5, THEMIS,
TIE1, TM7SF2, TM7SF3, TMC6, TMEM70, TMEM8B, TOB1, TP53INP1, TRABD2A, TRIAP1, TRIM35, TSPAN11, TTC39B, TUBB8P7, UBE2D4, UMODL1, USH1C, VN1R51P, WNT4, YPEL2, ZBTB45P1, ZBTB7B, ZNF385D, ZNF561, ZNF79

Set: Quiescence Requires Ca2 Mitochondria GSE93991 1
Study: GSE93991
